# Ferulic acid_NCI-H2347

Organism: Homo sapiens
Source: Harmonizome dataset Tahoe Therapeutics Tahoe 100M Perturbation Atlas
Set type: drug perturbation
Association: gene-drug perturbation associations by differential expression of gene following drug perturbation
Measurement: gene expression by RNA-seq

Ferulic acid perturbation in NCI-H2347 cell line (Tahoe Therapeutics)

Increased expression (100):
- NDRG1 (N-myc downstream regulated 1)
- MYH9 (myosin heavy chain 9)
- PLEC (plectin)
- FN1 (fibronectin 1)
- GRB10 (growth factor receptor bound protein 10)
- VEGFA (vascular endothelial growth factor A)
- FNDC3B (fibronectin type III domain containing 3B)
- EEF2 (eukaryotic translation elongation factor 2)
- MSN (moesin)
- HNRNPA1 (heterogeneous nuclear ribonucleoprotein A1)
- TRIO (trio Rho guanine nucleotide exchange factor)
- NAV2 (neuron navigator 2)
- UBA6 (ubiquitin like modifier activating enzyme 6)
- BHLHE40 (basic helix-loop-helix family member e40)
- TPM3 (tropomyosin 3)
- EEF1A1 (eukaryotic translation elongation factor 1 alpha 1)
- APLP2 (amyloid beta precursor like protein 2)
- HUWE1 (HECT, UBA and WWE domain containing E3 ubiquitin protein ligase 1)
- ARRDC3 (arrestin domain containing 3)
- FLNB (filamin B)
- FAM13A (family with sequence similarity 13 member A)
- PABPC1 (poly(A) binding protein cytoplasmic 1)
- FLNA (filamin A)
- P4HB (prolyl 4-hydroxylase subunit beta)
- SLC2A1 (solute carrier family 2 member 1)
- RPL3 (ribosomal protein L3)
- TNIP1 (TNFAIP3 interacting protein 1)
- PPARD (peroxisome proliferator activated receptor delta)
- UPP1 (uridine phosphorylase 1)
- DUSP10 (dual specificity phosphatase 10)
- PTK2 (protein tyrosine kinase 2)
- HSPA8 (heat shock protein family A (Hsp70) member 8)
- LPP (LIM domain containing preferred translocation partner in lipoma)
- DSPP (dentin sialophosphoprotein)
- LAMC2 (laminin subunit gamma 2)
- ELL2 (elongation factor for RNA polymerase II 2)
- MAL2 (mal, T cell differentiation protein 2)
- MAP4K4 (mitogen-activated protein kinase kinase kinase kinase 4)
- MACF1 (microtubule actin crosslinking factor 1)
- HSP90AB1 (heat shock protein 90 alpha family class B member 1)
- IGFBP3 (insulin like growth factor binding protein 3)
- KRT8 (keratin 8)
- RAD23B (RAD23 nucleotide excision repair protein B)
- CALR (calreticulin)
- PKM (pyruvate kinase M1/2)
- USP9X (ubiquitin specific peptidase 9 X-linked)
- COPA (coat protein complex I subunit alpha)
- KDM6A (lysine demethylase 6A)
- HNRNPDL (heterogeneous nuclear ribonucleoprotein D like)
- G0S2 (G0/G1 switch 2)
- DYRK1A (dual specificity tyrosine phosphorylation regulated kinase 1A)
- ELF3 (E74 like ETS transcription factor 3)
- AHDC1 (AT-hook DNA binding motif containing 1)
- NONO (non-POU domain containing octamer binding)
- RBPJ (recombination signal binding protein for immunoglobulin kappa J region)
- SPTBN1 (spectrin beta, non-erythrocytic 1)
- MYO5B (myosin VB)
- RCOR1 (REST corepressor 1)
- SF3B1 (splicing factor 3b subunit 1)
- UBR5 (ubiquitin protein ligase E3 component n-recognin 5)
- MICAL3 (microtubule associated monooxygenase, calponin and LIM domain containing 3)
- SEMA3B (semaphorin 3B)
- KRT18 (keratin 18)
- MBOAT2 (membrane bound glycerophospholipid O-acyltransferase 2)
- NUP58 (nucleoporin 58)
- MXD1 (MAX dimerization protein 1)
- MDM2 (MDM2 proto-oncogene)
- FXR1 (FMR1 autosomal homolog 1)
- ERRFI1 (ERBB receptor feedback inhibitor 1)
- TRA2B (transformer 2 beta homolog)
- DHX15 (DEAH-box helicase 15)
- EIF4G1 (eukaryotic translation initiation factor 4 gamma 1)
- PRRC2C (proline rich coiled-coil 2C)
- SUPT5H (SPT5 homolog, DSIF elongation factor subunit)
- NUMA1 (nuclear mitotic apparatus protein 1)
- ITGB1 (integrin subunit beta 1)
- SLMAP (sarcolemma associated protein)
- HIF1A (hypoxia inducible factor 1 subunit alpha)
- TBL1XR1 (TBL1X/Y related 1)
- SEC23A (SEC23 homolog A, COPII component)
- ADAR (adenosine deaminase RNA specific)
- FEM1C (fem-1 homolog C)
- APP (amyloid beta precursor protein)
- HDGF (heparin binding growth factor)
- CSNK1A1 (casein kinase 1 alpha 1)
- CCNL1 (cyclin L1)
- MSI2 (musashi RNA binding protein 2)
- PPP1R15A (protein phosphatase 1 regulatory subunit 15A)
- AFDN (afadin, adherens junction formation factor)
- SET (SET nuclear proto-oncogene)
- WNK1 (WNK lysine deficient protein kinase 1)
- MGAT5 (alpha-1,6-mannosylglycoprotein 6-beta-N-acetylglucosaminyltransferase)
- SMAD3 (SMAD family member 3)
- PTPRJ (protein tyrosine phosphatase receptor type J)
- MED15 (mediator complex subunit 15)
- HOOK2 (hook microtubule tethering protein 2)
- CD109 (CD109 molecule)
- CCNY (cyclin Y)
- DDX3X (DEAD-box helicase 3 X-linked)
- UBE2E1 (ubiquitin conjugating enzyme E2 E1)

Decreased expression (100):
GAPDH, HSPA5, FTL, TMSB10, TPT1, S100A6, PTMA, RPLP1, ACTG1, RPL35A, RPL34, ALCAM, SLC38A1, RPLP2, S100A10, EIF1, MT2A, HSP90AA1, RPL8, RPS8, HMGA1, GNAS, CCND1, RPS19, RPS6,
ATP1B1, RPS29, ITGA2, TM4SF1, RPS24, RPL32, IFITM3, RPL12, CD55, ISG15, YWHAZ, IFI27, RPL19, VIM, CALM2, SDC4, CSTB, IFITM1, UBC, RPL28, RPL27A, RPS23, LMO7, NUCKS1, RPS13,
RPLP0, S100A9, RPL23, RPS25, RPL37, PARP14, COXFA4L3, RPS21, SQSTM1, RPS14, IFI16, CALM1, RPS16, RPL31, EPCAM, IFI6, NPC2, SCD, RPS20, RPS5, ARL6IP1, CD2AP, F11R, RPL36A, RPS27A,
DEK, ERO1A, POTEF, RPL11, TMEM263, RPL15, TPM4, MYL12B, S100A11, IER3, DSG2, CCNI, SOX4, MYL12A, TACSTD2, TAX1BP1, RPS15, HMGB1, ERC2, UQCRB, VDAC1, RPS3, CAVIN1, CTSD, RPL9
